Organism: Homo sapiens
Source: Enrichr library LINCS L1000 Chem Pert Consensus Sigs
Set type: genes differentially expressed after treatment with a drug or compound
Resource: https://maayanlab.cloud/sigcom-lincs/#/Download

Up-regulated or higher (249):
AASDHPPT, ACADM, ACAT1, ADI1, AGAP1, AGPAT5, AHSA1, AK2, AKAP1, ALDH5A1, ANKRD46, ANOS1, AOPEP, ASS1, ATIC, AZU1, BCAT1, BCL2, BDH1, BICC1, BOP1, BTG3, C1QBP, CA2, CADM1,
CALB1, CBX1, CCND2, CCT2, CDC25A, CDH17, CDK4, CEACAM7, CFAP298, CFTR, CHEK1, CHGB, CHORDC1, CLIC5, CLNS1A, CNN3, COA4, COL11A1, COMP, CP, CTPS1, CXCL10, CXCL9, CYCS, DCTPP1,
DFFA, DKC1, DLAT, DLD, DMAC2L, DNAJA1, DNAJB1, DNM1L, DPH2, DSCC1, DUSP3, DUSP7, E2F5, EBNA1BP2, EDIL3, EEF1E1, ENPP2, ERG, ESRRA, EXOSC5, FABP1, FASTKD1, FBXO21, FERMT1, G3BP1,
GART, GAS1, GMNN, GNL3, GPD1L, GPI, GPRC5A, GRPEL1, HIF1A, HLA-DQA1, HNRNPF, HOXD1, HPRT1, HSP90AA1, HSPA8, HSPD1, HSPE1, HSPH1, ID3, IDH3A, IFRD2, IGLL1, IMP4, IMPDH2, INA,
IPO5, IPO7, IVNS1ABP, KCTD12, KLF5, KRT14, KRT5, L1CAM, LAMP3, LAP3, LPL, LRRC15, LTBP2, LYPLA1, MAB21L2, MAK16, MCM4, MDFIC, MECOM, MEST, METRN, MME, MMP10, MMP2, MN1,
MRPL12, MRPL15, MRPL20, MRPL3, MRPL4, MRPS12, MRPS16, MRTO4, MSLN, MTHFD1, MTRR, MTUS1, MUC16, MYC, MYCBP, NARS2, NCK2, NDUFAF4, NETO2, NID1, NIP7, NME1, NNT, NOLC1, NOP16,
NRCAM, NREP, NUDT15, NXN, OAT, PABPC4, PAICS, PCK1, PDCD6, PDZD2, PFAS, PIEZO2, PNO1, PNP, POLR2K, POSTN, PPA1, PPIF, PPP1R14B, PPRC1, PRKX, PSMG1, PTGER2, PUDP, PUM3,
PUS7, PWP2, PXMP2, QDPR, RAD51, RARRES2, RBM34, RCAN2, RCN2, RGCC, RIDA, RIOX2, RIPK4, RNF138, RNH1, RPIA, RRP1B, RRS1, SCG2, SDC1, SDHA, SEH1L, SHB, SIK1, SLBP,
SLC16A1, SLC25A32, SLC26A3, SLC2A5, SLC38A1, SLC39A14, SLC39A4, SLIT2, SMC1A, SNX7, SPON1, SPR, SRM, SRSF1, SST, STIP1, STMN2, SUCLA2, SULF1, TCP1, TENT4A, TFRC, THBS1, THBS2, TMEM50B,
TMEM70, TMEM97, TMX2, TNS3, TRAM1, TRIM14, TRIM29, TRIP13, TSEN2, TSR1, TTLL12, TWIST1, UBE2G2, UBE3C, UGT2B17, UNG, WDR12, WDR3, WDR74, WWC1, XPO7, ZBED2, ZNF395, ZNF423

Down-regulated or lower (245):
NOTCH3, ESR1, PLPP3, CHRDL1, NUPR1, NAV3, TAOK3, NEU1, FABP7, PLIN2, JAKMIP2, MAGED2, DUSP4, COL4A5, CREB3L2, TCN1, REPS2, FOXO3, PDZK1IP1, PDGFC, ALDH9A1, EMP3, DUSP6, CCL2, GTPBP2,
PLK2, TCEA2, TIPARP, ZMYND8, COBL, GADD45A, JARID2, MAOA, CDC25B, CPA3, ORAI3, RUFY3, S100A11, CXCL1, QSOX1, MAGED1, HSPB8, TFPI, TNKS2, CD63, MKNK2, GYPC, RGS2, SYT1, OGFRL1,
LY96, TNFSF10, RBP1, TACSTD2, SRPX, SPOCK1, ELOVL2, DDIT4, ASNS, TUBB2A, PHLDA2, UGT2B28, SESN1, DDAH2, HS3ST1, ALOX5, FGF13, HOPX, RASA1, TTN, ETS1, ATF3, FN1, AHNAK, DUSP22,
NOTCH2NLA, CAPG, CXCL8, BLVRB, PNRC1, SPON2, TSC22D3, PCK2, HMOX1, DDIT3, TGFA, NHERF1, CPVL, LRP10, VNN1, TLK2, DLK1, ABLIM3, LTF, PAN2, MLPH, DES, TGM2, CENPU, ARHGEF2,
CLIC1, SEC62, GDF15, CCNG2, HMGB2, EFHC1, ATF4, YPEL5, FYN, AZGP1, CDKN1C, SEL1L3, CDK19, NKG7, XBP1, CCDC28A, APMAP, BAZ2B, BCHE, RAB3B, CST1, BNIP3L, PHIP, PHF20, NOTCH2,
CENPE, CST3, NEK2, TIMP1, DHRS7, ADGRE5, CLSTN1, PKIG, TSC22D1, ACSL1, TNFAIP6, IER2, ANXA6, HOXC6, PLCB1, SIDT2, RABAC1, KRT10, IER3, BIN1, CST4, IGF2BP3, MYO6, G6PD, IL1RN,
CLDN4, SKAP2, GRIA2, GLRX, INHBE, NT5E, CMTR1, CST6, NR2F2, SLA, HERPUD1, ISG20, SLC7A11, RPS6KC1, EEF1A2, CLIC4, DNMBP, SALL1, ARHGAP6, KLRK1, ITGA5, ARHGAP26, QPCT, MCUB, TNFAIP3,
ITGAM, TSPAN5, RAMP1, PRKCB, CD8A, NFKBIA, CHAC1, CD99, RGS10, GREB1, GM2A, SERPINA3, EIF1AY, CYP1B1, SCGB2A2, RETREG3, FIG4, KDM5D, REEP1, CTSW, CDKN1A, STX1A, CDK7, AP2S1, ANXA10,
LGALS1, PERP, RNFT2, TCTA, BTG1, CASC3, TMX4, ARMCX6, ARHGEF3, CRABP2, CHI3L2, S100P, SQSTM1, TUBA1A, IGFBP6, RRAS, FAXDC2, BRD2, PRKACB, GZMA, CLCN3, VAT1, CMTM6, SERPINE2, ADAM28,
TFF3, ABHD4, APOD, LGMN, TWF2, PHLDA1, UBR4, ACTC1, IGF2R, PTPN6, PIK3C3, MYL6B, GULP1, ZFP36L1, TARP, VEGFA, RDH11, PTTG1, PLAAT4, IGFBP4

Set: TUL XIX003
